# Folic-Acid

Organism: Homo sapiens
Source: Enrichr library LINCS L1000 Chem Pert Consensus Sigs
Set type: genes differentially expressed after treatment with a drug or compound
Resource: https://maayanlab.cloud/sigcom-lincs/#/Download

Up-regulated or higher (246):
ACAA1, ACADVL, ADAM23, ADCY1, ADCY7, ADCY9, ADGRF5, ADGRG6, ADGRL2, AGRN, AMIGO2, AMMECR1, AREG, ATG2B, ATP10B, ATP8B1, ATXN7, BEX1, BGN, BICC1, BRD2, BRD8, BST2, C7, CALR,
CASP10, CASP2, CBX5, CCNF, CDC20, CDC25B, CDH11, CDH2, CDKN2A, CEACAM5, CELSR2, CEP170, CEP350, CFI, CHD9, CHSY1, CLEC11A, CLIC5, CLK4, CNOT4, COL10A1, COL11A1, COL16A1, CRCT1, CREB3L2,
CTSD, CXCL12, CXCL14, DEGS1, DIP2A, DKK3, DMTF1, DNAJA3, DPY19L1, DPYSL2, DPYSL3, DSP, DUSP7, ECM1, EIF1AY, EIF5A, ELAC2, ESR1, FANCL, FBXW12, FGL1, FHOD1, FMO2, FOXJ3, FUT1,
G3BP1, GAPDH, GDPD3, GOLGA8A, GOLGA8H, GOLT1B, GPER1, GREB1, GREM1, GTF2H3, HAUS2, HBEGF, HEG1, HNRNPH1, HOXC10, HOXC6, HS3ST3A1, HTRA1, IER5, IFNAR2, IFRD2, IGFBP5, IGFBP7, IL36G, INSR,
JMJD6, KDM5D, KIAA0753, KIF14, KLK10, KLK11, KLK12, KLK13, KLK6, KPNA2, LAMB1, LAMP5, LGALS3BP, LGR4, LIF, LPCAT1, LPL, LRP8, LSM5, LUC7L3, LY6E, LYPD1, MAMLD1, MAP4K5, MAST2,
MATN2, MCUB, MFGE8, MGAT2, MINK1, MPDZ, MRC2, MSANTD2, MSLN, MYBL1, MYH10, MYH11, NBPF10, NETO2, NOLC1, NOTCH2, NOTCH2NLA, NPAS2, NPIPB3, NPTX2, NPY1R, NR2F6, NRP1, NUP210, OBSL1,
OGT, OPN3, OSBPL10, OXTR, PAPSS2, PCNA, PDGFRA, PDZD2, PFKFB3, PIEZO1, PIEZO2, PLAT, PLCB4, PNMA2, PNN, PODNL1, POLR1B, PPIF, PPP2R5E, PRKD1, PROM1, PRR11, PTPRE, QSOX1, RBM26,
RBM34, RFX5, RGS16, RGS4, RRBP1, RUFY3, RUNX1, RUVBL1, S100A11, S100A7, SCAF4, SCG2, SEMA3G, SEMA5A, SFRP1, SFRP4, SFTPA2, SGSM2, SHB, SLC16A4, SLC20A1, SLC25A14, SLC25A24, SLC26A2, SLC30A1,
SLC35D1, SLC35E2B, SLC35F2, SLC39A8, SLC4A2, SLC75A1, SLCO4A1, SMARCA2, SON, SPRR2B, SPRR3, SRGN, SRSF11, STAR, SUCLG2, SUV39H1, SYNM, TAF2, TAGLN, TBC1D2B, TFAP2C, TFDP1, THBS1, THBS2, TIAM1,
TIMP1, TLE4, TLR4, TM4SF1, TMEM255A, TNFRSF10B, TPBG, TSLIG3A, TVP23B, TXLNA, USP22, VAV3, VDR, WASL, XAF1, XBP1, XYLT1, YY1AP1, ZNF160, ZNF611, ZNF721

Down-regulated or lower (243):
ACSF2, ACTC1, ADA, ADAMDEC1, AGL, AKAP12, AKR1C3, ALAS2, ALDH1A1, ALDH2, ALOX5, AMDHD2, ANKRD49, ANPEP, ANXA4, AP1M2, AP3S1, ARG2, ASNS, ATF3, ATP6V1G1, ATXN7L3B, AZGP1, BAD, BEX4,
BIK, BIN1, BIRC3, BPI, BTG2, CA2, CACNA1A, CAPG, CBX7, CCNB1IP1, CCR7, CD14, CD40, CD48, CD52, CD59, CD9, CDH1, CDKN1A, CEACAM8, CEBPG, CEP68, CHMP6, CHN1, CIAO3,
CKB, CLU, COX7A1, CPA3, CRYL1, CSTA, CTSH, CXCL13, CXCL9, CYB5A, CYBRD1, CYP4B1, DAXX, DAZAP2, DCLK1, DEFA4, DEPP1, DES, DUSP6, EIF2S2, EMP1, EMX2, ENPP2, ENTPD1, EPB41L4B,
EPHA3, EPHX2, EZR, FAM107A, FIS1, FOLR1, FUCA1, FXYD1, FZD5, GATM, GCNT1, GLUL, GNA11, GPRC5A, GRIA2, GSTP1, GUK1, HBB, HBD, HLA-DRA, HMOX1, HOXB2, HPGD, HPGDS, ID1,
ID3, IQGAP2, IRF6, ITGA6, ITPR1, JUNB, KLF6, KMO, KYNU, LAPTM4B, LGALS2, LMO4, LOX, LRBA, LTB, LTF, MAFB, MAOA, MAP1LC3B, MAPK6, MME, MMP7, MMP9, MPP1, MSMB,
MT1X, MXI1, MYCL, MYO5C, NCF4, NINJ1, NIPSNAP1, NLRP2, NPL, NQO2, NRN1, NUPR1, NUSAP1, OLFM4, OSR2, PAK1, PARL, PAX5, PCK2, PCOLCE2, PDK3, PDP1, PEA15, PFN2, PGAM1,
PHYH, PIR, PKIG, PLBD1, PLEKHF2, PLPP1, PLPP3, POLR1D, POLR2G, PPM1H, PPP1R2, PRKACB, PRR15L, PRUNE2, PSAP, PSAT1, PVALB, PXN, QDPR, QPCT, QRSL1, RAB13, RAB32, RAB38, RELB,
RETREG1, RGCC, RHOB, RNASE1, RNASE6, RNF128, RRAS, S100A2, S100P, SAT1, SC5D, SCGB1A1, SCNN1A, SELENBP1, SELENOP, SEPHS1, SERPINB9, SERPINI1, SH3BGR, SLC15A2, SLC4A1, SLC6A8, SLC7A11, SLC7A7, SMAD1,
SNAP25, SOD2, SORD, SPINT2, SPR, SRC, SSBP2, ST18, STAP1, STC1, STEAP1, STIMATE, STK38L, STOM, SULT1C2, TBC1D1, TBC1D9, TCEAL9, TCF4, TFDP2, TGFBR2, THBD, TJP2, TMT1A, TNFAIP8,
TNFSF10, TOM1L1, TOX3, TPSAB1, TPSB2, TPST2, TRAPPC3, TSC22D3, TUBB2A, UBE2J1, VWA5A, WFDC2, WWOX, YPEL5, ZIC1, ZNF395, ZNF586, ZNF91
